Organism: Homo sapiens
Source: Enrichr library RNA-Seq Disease Gene and Drug Signatures from GEO
Set type: genes differentially expressed between conditions of a GEO RNA-seq study
Resource: http://www.ncbi.nlm.nih.gov/geo/

Up-regulated or higher (497):
TOP2A, MCM4, MT-CO2, RPL37, ZC3HAV1, IRS2, ITGA2B, RPL29, FKBP5, CITED2, RRBP1, PLAC8, SLC25A6, CD68, RSL1D1, TLN1, MT-CYB, PPP6R1, PRRC2B, EIF4G2, RPL41, ACTR3, SMC1A, PMAIP1, SIRPB1,
TMED9, RPL36A, ATP5MC2, RPL3, HBA2, CORO1A, PLXNB2, MLEC, ACTB, B4GALT5, U2AF2, SIK1, ATP5F1A, YWHAE, GDI2, MCM5, EFTUD2, MNDA, MT-ND5, HEXA, BEX1, EIF3A, MLXIP, FBXO9, CYBB,
TUBB4B, NR4A2, HLA-C, SSR1, CPT1A, NACA, RPL10A, TKT, KLF5, CAPRIN1, RUNX1, KLF10, MT-ATP6, CTSZ, EIF4G1, FAM168B, SLC25A5, PRPF19, ANAPC5, HNRNPU, BLTP2, PRTN3, IGKC, EEF1B2, ANXA2,
MTATP6P1, HLA-DPA1, MTDH, CCT7, ELANE, SRGN, XBP1, SMG5, FXYD5, ACTR2, APEX1, PLXND1, TMCC2, RNH1, CLEC11A, MYB, DHX9, PIEZO1, LOC102724594, RPS12, MATR3, SURF4, EIF3B, FES, RPS2,
PKM, RPL27A, CCT5, TMED2, MT-CO1, MRTFA, RPL21, TPP1, RPS5, TMBIM6, DPP7, RPS8, SRSF6, SPARC, ZNF106, PDIA6, IMPDH2, APP, ACTN4, RPS27A, TOP2B, ANXA6, MCM3, KHSRP, TRAM1,
NME2, GRN, HLA-DRA, RPS3, VAMP8, SLC38A2, XPO7, MAZ, PIK3CD, HNRNPD, MORF4L1, ADISSP, ISG15, PTDSS1, GSDMD, IL16, HMGN1, RPL7, MT-ND3, HMGN2, TRIM25, YWHAH, TSPOAP1, YBX1, ZNF207,
STMN1, TXNDC5, SRSF3, HNRNPM, MIS18BP1, CXCL12, NUP210, KIF5B, APOE, E2F2, ANXA1, DEFA4, RTN3, UBA52, PTBP1, PPIA, RPN1, CTSG, F13A1, RCC2, SLC25A3, SEC31A, RPL12, PRKCSH, RAB11FIP1,
XRCC5, MCM2, RPL26, CST3, HNRNPF, NONO, GSN, RPL38, SPTBN1, RPL13, LMNA, RPL34, RPL18A, AFF1, CST7, CNTRL, KIAA0930, GANAB, FLI1, PLEC, SRSF1, SFPQ, RPS7, RPL36, RPS24,
MAPKAPK3, LDHB, ADA2, TUBA1B, LAT2, UBE2J1, GPX1, CALM2, EEF1A1, CAT, RAB44, CLINT1, RPS21, EIF3E, ERGIC3, SESN3, DNMT1, RPSA, JCHAIN, WASF2, SRRM2, RPS29, CANX, NKG7, ITGB2,
PA2G4, PDIA4, PLD3, NUCLEOLIN, MT-ND4L, RPL9P8, GNAS, HSP90B1, LTA4H, RPL37A, P2RY8, PIGT, ZYX, RAP1B, PDIA3, RPL22, IGKV3-20, RPS15A, FCN1, HDGF, ATP2A2, ACTN1, LAIR1, RPS28, CIRBP,
PABPC4, GSTP1, SRCAP, CEBPE, RPL18, EMB, RPL32, ODC1, RPL6, ARID1A, BTF3, HADHA, NCOA4, POLR2A, SAMHD1, CD74, DDOST, MTCO1P12, SUN2, RPLP0, GRB2, TRA2B, AK2, EIF2S3, MEGF9,
PTGS2, WDR1, BRD2, RPL10, RPS27, HLA-DRB1, RPS13, PABPC1, NUCB2, AHR, RPL35A, NPM1, PPIB, RPS20, MLC1, MKI67, XRCC6, RPS16, MCM7, BCLAF1, CLU, ANP32B, SPCS3, IFIT3, MT-ND4,
RPL31, HBG2, ANKRD13D, TYMS, CALR, SNRPB, NAP1L1, IGHA1, TLR4, CDKN1A, RPS14, PAXBP1, EEF2, RPL4, RPL28, EIF3D, SNRNP200, CTSB, EWSR1, P4HB, PSAP, RPS9, SEC61A1, TMBIM1, SSR4,
RPS17, RPL11, ENO1, MAN2B1, RAN, CCDC88A, ACTG1, STING1, TSPAN14, SYNCRIP, PRSS57, PPP1CC, H2AZ2, IDH2, HDLBP, RPLP2, C11orf21, OTUD1, STX11, RPL17, CSRP1, TMSB10, IFIT2, AP1B1, SON,
ATP2A3, IL17RA, PCBP2, MT-ND6, RPL15, IGHM, ELF1, RPS4X, NOP53, RPL13A, SERBP1, MT-ND1, CS, ANXA3, STAT5A, ATP5F1B, CYBA, ARPC1B, HNRNPUL1, RPL7A, ITM2C, DEFA3, RPL23AP42, MS4A3, EIF3C,
SLC75A1, RPLP1, TP53INP2, RPL14, YWHAB, UBA1, SRP72, PHB2, TUBB, CEACAM1, RPL19, SPN, RPS19, QARS, RPL8, SERPINB1, TGOLN2, EIF3L, PKN1, RPS18, RPN2, RPS15, IGFBP7, RPL24, MS4A6A,
USP22, MSRB1, SNRNP70, EIF5A, CEACAM6, H1-10, RACK1, PTMA, LRP1, NRIP1, TM7SF3, HYOU1, RPS25, LYST, RPS2P5, CD24, RPL39, ZFAND5, ERP29, MT-ND2, SND1, RPL5, CD163, PCNA, RPL23A,
CBX4, PDZD8, PFN1, TRIM28, PTGER2, DGKZ, RPL23, SLC38A10, SMARCA2, SLC44A1, PNP, KCTD12, SPEN, DDB1, TPM3, ILF3, H2AZ1, RBMX, FCAR, SELENOP, RBM3, TALDO1, RPS3A, GUSB, ATF4,
LMNB1, LUZP1, HRH2, RPS10, LYZ, EEF1G, HNRNPH1, OLFM4, LIPA, GRK2, ACIN1, AZU1, M6PR, EIF4B, EREG, RPL30, RPS6, IGLC2, IGHG2, TUBA1C, BPI, RPS23, PRAM1, CTDSP2, ARHGDIB,
LRRC59, ADAR, RPL27, APLP2, PRPF8, SRP9, RPL35, KLF4, HNRNPA1, RPS11, FLNA, PTGER4, RNASE2, IGHA2, LRRC75A, PSD4, SYK, PRRC2A, POLDIP3, VAT1, STAB1, EIF3H

Down-regulated or lower (497):
ABTB1, ACAP1, ACSL1, ADAM8, ADD3, ADGRE5, ADGRG3, ADIPOR1, ADM, AGTPBP1, AHNAK, AHSP, AKAP17A, AKNA, ALAS2, ALDOA, ALOX5, ALOX5AP, ALPL, AMPD2, ANKRD13A, ANPEP, AP000769, APMAP, APOBR,
AQP9, ARF1, ARG1, ARHGAP26, ARL4C, ARPC2, ARRB2, ARRDC3, ASAP1, ATG2A, ATP11B, ATP13A3, ATP2B1, ATP6V0B, ATXN2L, AZIN1, B2M, B4GALT1, BASP1, BCL2A1, BCL6, BHLHE40, BNIP3, BNIP3L, BTG1,
BZW1, C5AR1, C9orf72, CA1, CACUL1, CAMP, CAP1, CARD19, CASC3, CASP8, CAST, CCNG2, CCNL1, CCPG1, CD164, CD177, CD44, CD53, CD55, CD63, CD69, CD93, CDC42, CDC42EP3, CDC42SE1,
CDKN1B, CEBPB, CHD2, CHD4, CHI3L1, CHST15, CKAP4, CLC, CLEC4D, COTL1, CPD, CR1, CRISP3, CSF3R, CSGALNACT2, CSNK1D, CSRNP1, CTSD, CTSS, CXCL16, CXCL8, CXCR4, CYFIP2, CYRIB, CYTH1,
CYTH4, CYTIP, DAZAP2, DDIT3, DDIT4, DDX17, DDX3Y, DDX41, DDX5, DDX6, DEDD2, DEFA1, DEFA1B, DENND3, DENND5A, DHCR7, DMTN, DNAJA4, DNAJB1, DOCK5, DUSP1, DUSP2, EAF1, ECE1, EFHD2,
EGR1, EIF1, EIF1AY, EIF4A2, EIF5, ELL, EMD, EPB41, EPB42, EPX, ERGIC1, ERO1A, ETF1, ETS1, ETS2, EVI2B, FAM157A, FBRS, FBXL5, FBXO7, FCER1G, FCGR3B, FHIP1B, FLOT1, FMNL1,
FOS, FOSB, FOSL2, FOXO3, FPR1, FRMD4B, FTH1, FTL, G0S2, G3BP2, GADD45B, GAPDH, GBP5, GJB6, GLUL, GNA13, GNG2, GPAT4, GPCPD1, GPI, GPSM3, GRINA, GTPBP1, GUK1, GZF1,
H3-3A, HBA1, HCAR2, HCAR3, HCLS1, HECA, HEMGN, HIF1A, HILPDA, HIP1, HIPK1, HK2, HK3, HLA-A, HLA-B, HLA-E, HLX, HP, HSP90AA1, HSP90AB1, HSPA1A, HSPA1B, HSPA6, HSPA8, HSPD1,
HSPH1, ICAM1, ICAM3, IDI1, IDS, IER3, IFI30, IFITM1, IFITM2, IFNGR1, IFNGR2, IL18RAP, IL1R2, IL1RAP, IL2RG, INPP5D, INSIG1, IQSEC1, IRF2BP2, ITGAM, ITGAX, ITM2B, IVNS1ABP, JMJD1C, JUN,
KAT2B, KDM3A, KDM5D, KDM6B, KDM7A, KLF13, KLF2, KLF6, KMT2E, LAPTM5, LASP1, LBR, LCN2, LCP1, LCP2, LDHA, LITAF, LPCAT1, LRRK2, LSP1, LTF, LYN, MAN2A2, MAP1LC3B, MAP3K2,
MAP4K4, MAPKAPK2, MARCKS, MAST3, MBOAT7, MCL1, MGAM, MGAT1, MKNK2, MKRN1, MMP25, MMP8, MMP9, MOB3A, MSL1, MTMR4, MTRNR2L12, MTRNR2L8, MXD1, MXI1, MYADM, MYH9, MYL6, MYLIP, MYO1F,
MYO9B, NAMPT, NBEAL2, NCF1, NCF1B, NCF2, NDRG1, NFIL3, NFKB2, NFKBIA, NFKBIZ, NFXL1, NIBAN1, NIN, NINJ1, NLRP1, NUMB, NUP58, NXF1, OGA, OSBPL2, OSM, P4HA1, PAG1, PATL1,
PBX2, PCBP1, PCNX1, PDE4B, PDK1, PELI1, PER1, PFKFB3, PFKFB4, PGAM1, PGGHG, PGK1, PGS1, PHACTR1, PHC2, PHF1, PHF12, PHF21A, PIK3AP1, PIK3R5, PIM2, PLAUR, PLBD1, PLEK, PLIN2,
PLK3, PLP2, PNPLA6, PNPLA8, PNRC1, PPIF, PPP1CB, PPP1R15A, PPP1R15B, PPP1R18, PPP2R5C, PRDX2, PREX1, PRG2, PRG3, PTEN, PTP4A1, PTP4A2, PTPRC, PTPRE, PTTG1IP, PTX3, PXN, PYGL, QKI,
R3HDM4, RAB18, RAB1A, RAB31, RAB8B, RABGEF1, RAF1, RALGDS, RAP1GAP2, RARA, RASSF2, RASSF5, RBPJ, RELT, RFLNB, RGS2, RHOB, RHOG, RIOK3, RIT1, RLF, RNF149, RNF19B, RNF213, ROCK1,
RP11-206L10, RPL9, RPS4Y1, RRP12, RUNX3, RYBP, S100A11, S100A12, S100A4, S100A6, S100A8, S100A9, S100P, SAMSN1, SARAF, SASH3, SAT1, SDCBP, SEC14L1, SELENBP1, SELL, SERPINA1, SERPINB2, SESN2, SF1,
SGK1, SH3BGRL3, SH3BP5, SHKBP1, SIPA1L1, SLC11A1, SLC12A6, SLC16A3, SLC16A6, SLC25A37, SLC2A3, SLC4A1, SLC6A6, SMAP2, SMCHD1, SNCA, SNRK, SOD2, SORL1, SP3, SPI1, SSH2, STAT3, STAT5B, STAT6,
STK10, STK17B, STK4, STOM, STX3, STXBP2, SULF2, SUPT6H, SYAP1, SYNE1, SYTL3, TAGAP, TAGLN2, TCIRG1, TCN1, TFDP1, THBD, THBS1, THEMIS2, TLE3, TLR2, TMCC3, TMEM154, TMEM170B, TMSB4X,
TNFAIP2, TNFAIP3, TNFRSF14, TNFRSF1B, TNIP1, TPD52L2, TPI1, TPM4, TPT1, TREM1, TRIB1, TSC22D3, TSPYL2, TUBA1A, TYROBP, U2AF1, UBAP1, UBB, UBC, UBE2D3, UBE2F, UBE2R2, UGCG, ULK1, UNC119,
UPP1, USP15, USP32, VCAN, VEGFA, VIM, VMP1, VNN1, VNN2, VSIR, WBP2, WDR26, WSB1, XPO6, YPEL3, YPEL5, YWHAZ, ZDHHC18, ZFP36, ZFP36L1, ZNF395, ZNFX1

Gene list: Myelodysplastic Syndrome Bone Marrow GSE63816
Study: GSE63816
